BRD-K60219430_-666_HEPG2_6.0_h_10.0_um
Homo sapiens, Harmonizome dataset LINCS L1000 CMAP Signatures of Differentially Expressed Genes for Small Molecules

Set type: small molecule perturbation
Association: gene-small molecule associations by differential expression of gene following small molecule perturbation
Measurement: gene expression by L1000 assay

Increased expression (51):
QSOX1, GULP1, IGFBP2, LPIN1, PLCB4, IER2, FOSL1, SNX7, HMGCR, TRIB3, MAP1B, DHCR7, HPCAL1, NMU, PROM1, SQLE, GATA6, 1060P11.3, BTG1, RGS4, PLCB1, GUSBP3, IER3, MSMO1, CDKN1A,
HSPA6, ASNS, CDKN1B, DUSP5, AMIGO2, CHAC1, CEMIP, TNFRSF21, SERPINE1, ELOVL6, DUSP6, DDIT3, LDLR, NR1H2, NPC1, CYP51A1, ADGRE5, SINHCAF, CRABP1, MAFF, CHIC2, HMGCS1, PPP1R15A, MCL1, HBP1,
DKK1

Decreased expression (29):
CEBPA, BASP1, NR2F1, MXRA5, POLE2, PTP4A1, GCLC, FGFR3, MET, KIF20A, SERPINA1, CPS1, PON2, PCDH9, SLC4A4, MMP12, RCC1, PPL, HLF, ITM2A, CYP1B1, RHOBTB3, KCNJ16, IL17RB, SLC27A2,
RGS1, TOP2A, SERBP1, DMD
